# Pentamidine (isethionate)_A-427

Organism: Homo sapiens
Source: Harmonizome dataset Tahoe Therapeutics Tahoe 100M Perturbation Atlas
Set type: drug perturbation
Association: gene-drug perturbation associations by differential expression of gene following drug perturbation
Measurement: gene expression by RNA-seq

Pentamidine (isethionate) perturbation in A-427 cell line (Tahoe Therapeutics)

Increased expression (100):
HSP90AB1, HSP90AA1, RRM2, AREG, YAP1, SMC4, HNRNPA2B1, RPS12, PCBP2, ERBB4, PDE4D, YBX3, TPI1, PDGFC, TOP2A, KTN1, RPS3, CENPF, SET, EPHA6, DNAJC5, NPM1, DIAPH3, HNRNPH1, SRRM1,
ZSWIM6, TPM3, DYRK1A, HIVEP2, PNN, MYL6, RPS17, SMC3, HNRNPA3, B2M, COXFA4, CBX3, TENM3, MSH6, EIF3A, RPL23, RPL3, TUBA1B, CPOX, ROBO2, MGAT4C, MED13L, HNRNPA1, PFN1, PRELID2,
SYNE2, SREK1, RPL37A, SYNCRIP, NFE2L1, RPL9, PRRC2C, TMBIM6, HMGB2, TUBA1C, PSMD11, HDAC9, SDK1, RPS21, TRA2B, CEP192, RTN4, IMMP2L, TBK1, CIP2A, CCDC200, WWOX, SFPQ, DEPDC1B, HELLS,
ANP32E, NEK7, PHF3, HNRNPR, LDHA, SON, LMNB1, BCLAF1, BRD2, MSRB3, HDGF, SP3, SRRM2, PNISR, KCMF1, BNIP3L, SUPT16H, HSPE1, HNRNPH3, PCM1, PRPF40A, EIF4G1, ATAD2, CALM2, DIAPH1

Decreased expression (100):
- GAPDH (glyceraldehyde-3-phosphate dehydrogenase)
- ALDH1A1 (aldehyde dehydrogenase 1 family member A1)
- VIM (vimentin)
- ACTG1 (actin gamma 1)
- SCD (stearoyl-CoA desaturase)
- CUBN (cubilin)
- SMURF2 (SMAD specific E3 ubiquitin protein ligase 2)
- MMP12 (matrix metallopeptidase 12)
- HSPA5 (heat shock protein family A (Hsp70) member 5)
- CLDN1 (claudin 1)
- AHNAK (AHNAK nucleoprotein)
- IFIH1 (interferon induced with helicase C domain 1)
- SEMA3A (semaphorin 3A)
- EHBP1 (EH domain binding protein 1)
- SLC38A1 (solute carrier family 38 member 1)
- KPNB1 (karyopherin subunit beta 1)
- CCND1 (cyclin D1)
- DLC1 (DLC1 Rho GTPase activating protein)
- MAP1B (microtubule associated protein 1B)
- TMEM123 (transmembrane protein 123)
- SRGAP1 (SLIT-ROBO Rho GTPase activating protein 1)
- SERPINB2 (serpin family B member 2)
- HSP90B1 (heat shock protein 90 beta family member 1)
- ATP5F1B (ATP synthase F1 subunit beta)
- TMSB10 (thymosin beta 10)
- EIF1 (eukaryotic translation initiation factor 1)
- RAB1A (RAB1A, member RAS oncogene family)
- S100A6 (S100 calcium binding protein A6)
- AKAP12 (A-kinase anchoring protein 12)
- BCHE (butyrylcholinesterase)
- ZNF804A (zinc finger protein 804A)
- CMSS1 (cms1 ribosomal small subunit homolog)
- HSPB1 (heat shock protein family B (small) member 1)
- ANKRD12 (ankyrin repeat domain 12)
- H1-0 (H1.0 linker histone)
- MKI67 (marker of proliferation Ki-67)
- LARP1 (La ribonucleoprotein 1, translational regulator)
- RAB7A (RAB7A, member RAS oncogene family)
- KLF6 (KLF transcription factor 6)
- TNFRSF10B (TNF receptor superfamily member 10b)
- BIRC3 (baculoviral IAP repeat containing 3)
- TM4SF1 (transmembrane 4 L six family member 1)
- NF1 (neurofibromin 1)
- RPLP1 (ribosomal protein lateral stalk subunit P1)
- CLTC (clathrin heavy chain)
- CANX (calnexin)
- HMGA1 (high mobility group AT-hook 1)
- BPTF (bromodomain PHD finger transcription factor)
- NCOR1 (nuclear receptor corepressor 1)
- TMEM131 (transmembrane protein 131)
- EIF4G3 (eukaryotic translation initiation factor 4 gamma 3)
- RAP1GDS1 (Rap1 GTPase-GDP dissociation stimulator 1)
- MAP4 (microtubule associated protein 4)
- S100A10 (S100 calcium binding protein A10)
- PCDH7 (protocadherin 7)
- SLC7A11 (solute carrier family 7 member 11)
- SLC38A2 (solute carrier family 38 member 2)
- PHLDA1 (pleckstrin homology like domain family A member 1)
- OLR1 (oxidized low density lipoprotein receptor 1)
- ZBTB20 (zinc finger and BTB domain containing 20)
- GARS1 (glycyl-tRNA synthetase 1)
- SRP72 (signal recognition particle 72)
- UBE2E2 (ubiquitin conjugating enzyme E2 E2)
- HSPD1 (heat shock protein family D (Hsp60) member 1)
- TAS2R14 (taste 2 receptor member 14)
- IGF2BP2 (insulin like growth factor 2 mRNA binding protein 2)
- RSL1D1 (ribosomal L1 domain containing 1)
- ACBD6 (acyl-CoA binding domain containing 6)
- MTHFD1L (methylenetetrahydrofolate dehydrogenase (NADP+ dependent) 1 like)
- RPL35A (ribosomal protein L35a)
- TPT1 (tumor protein, translationally-controlled 1)
- CELF2 (CUGBP Elav-like family member 2)
- CSNK1A1 (casein kinase 1 alpha 1)
- PREPL (prolyl endopeptidase like)
- PATJ (PATJ crumbs cell polarity complex component)
- CDK12 (cyclin dependent kinase 12)
- PACS1 (phosphofurin acidic cluster sorting protein 1)
- FBXO11 (F-box protein 11)
- ERC1 (ELKS/RAB6-interacting/CAST family member 1)
- DENND5B (DENN domain containing 5B)
- STARD4 (StAR related lipid transfer domain containing 4)
- ATG12 (autophagy related 12)
- CUX1 (cut like homeobox 1)
- PPP4R3B (protein phosphatase 4 regulatory subunit 3B)
- AP3B1 (adaptor related protein complex 3 subunit beta 1)
- ZFR (zinc finger RNA binding protein)
- DDIT3 (DNA damage inducible transcript 3)
- LMAN1 (lectin, mannose binding 1)
- RAB10 (RAB10, member RAS oncogene family)
- VDAC1 (voltage dependent anion channel 1)
- AK1 (adenylate kinase 1)
- ITGA2 (integrin subunit alpha 2)
- VGLL4 (vestigial like family member 4)
- ANXA1 (annexin A1)
- RPL6 (ribosomal protein L6)
- TGIF1 (TGFB induced factor homeobox 1)
- MYL12B (myosin light chain 12B)
- NLGN1 (neuroligin 1)
- ENOSF1 (enolase superfamily member 1)
- NIBAN1 (niban apoptosis regulator 1)
